# THOC6

Organism: Homo sapiens
Source: Harmonizome dataset CM4AI KOLF21J CRISPRi Gene Perturbation Atlas
Set type: gene perturbation
Association: gene-gene perturbation associations by differential expression of gene A following perturbation of gene B
Measurement: gene expression by RNA-seq

THO complex 6.  (NCBI Entrez Gene Database, 79228)

Increased expression (234):
SPDYE6, SCN2B, SLC46A3, SPINK6, CYP2E1, FABP1, PGAM2, SKOR2, AADACL3, LYVE1, NPPC, ADGRE3, CHRND, FAM153A, USH1G, SLC22A14, TSSK6, HMGCLL1, INHBC, SPOCK2, CARD18, USP26, SPOCD1, HCRTR2, HMX3,
TNFSF4, HIC1, FAM9B, CNDP1, CCDC87, CYP17A1, TPH1, EBI3, ASGR2, VSX1, B3GNT6, NRROS, THRSP, ADAMTSL5, C1orf141, MOGAT3, CRIP2, PLK5, LGR6, SPINK14, OR6B1, SPMAP2L, CPHXL2, CCDC9B, NECTIN4,
SPATS1, PTH1R, ACER1, OR6F1, CYP2C8, ADRB3, TBXT, CFAP141, MPIG6B, FAM240C, C17orf114, CCDC194, LOC122526780, LOC124902436, SMIM45, H3-7, CLEC20A, SEPTIN12, WDR64, KCND3, GZMM, ZNF575, MSX1, UROC1, C3orf80,
KCNG2, TNFRSF17, ZBTB16, PRB4, PRRT4, PIWIL3, CCR8, ABO, C15orf62, HNF1A, PCDHGC4, MOV10L1, DPY19L3, ZAR1L, PABPC1L2A, VCX3B, PCDHA7, RRH, NT5DC4, KCNK3, FCRLB, MYF5, FNDC1, TFAP2A, SIGLEC11,
PYHIN1, OTOP2, GNG8, TMEM31, IL12A, LPAR5, TECRL, MAEL, IL17REL, CLEC4A, ABCG8, DNAH10, SPATA9, TEKT1, TEX19, VWA3A, CCDC184, ZNF471, P2RX2, FBXO40, C2CD4D, CD244, TRADD, FBXO47, THTPA,
MLIP, OR52N1, TMEM161B, CLDN34, OR5AU1, MYH7B, ZNF534, MSMP, TYR, RHAG, AQP1, DMRTC1, CETP, LCP2, SLC28A1, SLC17A3, MEIS1, ITPKA, GRAPL, CLEC18B, RERGL, OR56B1, ABCD2, NEUROD1, NEUROD2,
ICAM5, MYOZ2, GCNT3, DEFB134, CYP2D6, GSC2, C1orf105, DNAH8, PMS1, PPP1R3C, RAD51AP2, SLC7A1, SRI, LMOD1, ARK2C, TMEM63A, TGFB1I1, MED30, BBS12, HSD11B1L, PLPP3, EVI5L, NCMAP, DDX39B, ZNF285,
TRPC6, STARD13, CSMD3, RHBDL1, ATG9B, MSANTD7, HAUS7, LY6G5B, RANBP6, FAR1, ELOB, MAP4K5, CCDC85C, WFDC10B, SWI5, C1QL1, IQSEC2, DTWD1, SYK, UBE2E3, CDK16, NEDD1, SUPT6H, PUF60, ZNF304,
ZNF615, MTX1, MT1G, TELO2, ZSCAN32, ATP6V0E2, PDS5B, PYM1, MT1H, CNN1, CAMSAP2, PTCHD1, THADA, STEEP1, TCTN3, GNRH1, SNRNP70, SPA17, CXCL14, ERVV-2, DNAJC12, ZNF792, RMND5B, SLC31A2, TMPRSS5,
RIPK4, MTF2, RPL19, CPNE8, DENND1B, CYB5B, ZMYM1, TAF1D, MBIP

Decreased expression (123):
- ILDR1 (immunoglobulin like domain containing receptor 1)
- PTGER4 (prostaglandin E receptor 4)
- ARHGEF11 (Rho guanine nucleotide exchange factor 11)
- TTYH2 (tweety family member 2)
- XKR5 (XK related 5)
- PAPSS2 (3'-phosphoadenosine 5'-phosphosulfate synthase 2)
- ACAN (aggrecan)
- USP30 (ubiquitin specific peptidase 30)
- MYOZ1 (myozenin 1)
- STMN2 (stathmin 2)
- SMOX (spermine oxidase)
- EXTL3 (exostosin like glycosyltransferase 3)
- TRIM72 (tripartite motif containing 72)
- FGF20 (fibroblast growth factor 20)
- VAMP5 (vesicle associated membrane protein 5)
- C2orf80 (chromosome 2 open reading frame 80)
- CBY3 (chibby family member 3)
- GALNT9 (polypeptide N-acetylgalactosaminyltransferase 9)
- SHD (Src homology 2 domain containing transforming protein D)
- CRYGB (crystallin gamma B)
- RDH16 (retinol dehydrogenase 16)
- SMTNL1 (smoothelin like 1)
- TMEM88 (transmembrane protein 88)
- PLIN4 (perilipin 4)
- GFAP (glial fibrillary acidic protein)
- BCS1L (BCS1 ubiquinol-cytochrome c reductase complex chaperone)
- OR2A12 (olfactory receptor family 2 subfamily A member 12)
- C1orf167 (chromosome 1 open reading frame 167)
- SCN7A (sodium voltage-gated channel alpha subunit 7)
- RGS20 (regulator of G protein signaling 20)
- BEST2 (bestrophin 2)
- KLB (klotho beta)
- LMNTD1 (lamin tail domain containing 1)
- KRT86 (keratin 86)
- CATSPER4 (cation channel sperm associated 4)
- FPR3 (formyl peptide receptor 3)
- DEGS2 (delta 4-desaturase, sphingolipid 2)
- MBLAC1 (metallo-beta-lactamase domain containing 1)
- BTN1A1 (butyrophilin subfamily 1 member A1)
- SEZ6 (seizure related 6 homolog)
- SLC46A2 (solute carrier family 46 member 2)
- HPCAL4 (hippocalcin like 4)
- GRHL3 (grainyhead like transcription factor 3)
- ALK (ALK receptor tyrosine kinase)
- PNMA8B (PNMA family member 8B)
- GDPD4 (glycerophosphodiester phosphodiesterase domain containing 4)
- CLUH (CLUH binding protein of NUMT mRNA)
- OAZ3 (ornithine decarboxylase antizyme 3)
- HTR2C (5-hydroxytryptamine receptor 2C)
- HMGB4 (high mobility group box 4)
- MAMDC4 (MAM domain containing 4)
- CYP2C18 (cytochrome P450 family 2 subfamily C member 18)
- LYPD5 (LY6/PLAUR domain containing 5)
- NDNF (neuron derived neurotrophic factor)
- SPATA45 (spermatogenesis associated 45)
- TNFSF13B (TNF superfamily member 13b)
- LRRC3 (leucine rich repeat containing 3)
- POTEF (POTE ankyrin domain family member F)
- MFNG (MFNG O-fucosylpeptide 3-beta-N-acetylglucosaminyltransferase)
- PCDHA13 (protocadherin alpha 13)
- EPN3 (epsin 3)
- A1CF (APOBEC1 complementation factor)
- XKR4 (XK related 4)
- MRI1 (methylthioribose-1-phosphate isomerase 1)
- ATF3 (activating transcription factor 3)
- TNFAIP8 (TNF alpha induced protein 8)
- PAQR9 (progestin and adipoQ receptor family member 9)
- BTBD18 (BTB domain containing 18)
- COL12A1 (collagen type XII alpha 1 chain)
- SULT1A1 (sulfotransferase family 1A member 1)
- RTN1 (reticulon 1)
- DEPDC5 (DEP domain containing 5, GATOR1 subcomplex subunit)
- FBXW12 (F-box and WD repeat domain containing 12)
- SCRIB (scribble planar cell polarity protein)
- C6orf136 (chromosome 6 open reading frame 136)
- ZNF711 (ZFX family zinc finger ZNF711)
- C12orf75 (chromosome 12 open reading frame 75)
- NECAB3 (N-terminal EF-hand calcium binding protein 3)
- PIK3C3 (phosphatidylinositol 3-kinase catalytic subunit type 3)
- EXOC3 (exocyst complex component 3)
- PTPN9 (protein tyrosine phosphatase non-receptor type 9)
- MCAT (malonyl-CoA-acyl carrier protein transacylase)
- ZC3H7B (zinc finger CCCH-type containing 7B)
- SANBR (SANT and BTB domain regulator of CSR)
- TTC39A (tetratricopeptide repeat domain 39A)
- SYNPO2 (synaptopodin 2)
- MYLIP (myosin regulatory light chain interacting protein)
- LATS2 (large tumor suppressor kinase 2)
- CAPN15 (calpain 15)
- ZNF587 (zinc finger protein 587)
- CEBPZ (CCAAT enhancer binding protein zeta)
- CARD11 (caspase recruitment domain family member 11)
- MYL3 (myosin light chain 3)
- TOR4A (torsin family 4 member A)
- BAZ1B (bromodomain adjacent to zinc finger domain 1B)
- PLEKHA4 (pleckstrin homology domain containing A4)
- ZNG1F (Zn regulated GTPase metalloprotein activator 1F)
- DOHH (deoxyhypusine hydroxylase)
- C5orf22 (chromosome 5 open reading frame 22)
- NRXN2 (neurexin 2)
- CDH8 (cadherin 8)
- MBTPS2 (membrane bound transcription factor peptidase, site 2)
- EPB41L4A (erythrocyte membrane protein band 4.1 like 4A)
- MTLN (mitoregulin)
- GCNT7 (glucosaminyl (N-acetyl) transferase family member 7)
- PARP14 (poly(ADP-ribose) polymerase family member 14)
- NOXRED1 (NADP dependent oxidoreductase domain containing 1)
- BHLHE41 (basic helix-loop-helix family member e41)
- TCF12 (transcription factor 12)
- MARS1 (methionyl-tRNA synthetase 1)
- H1-3 (H1.3 linker histone, cluster member)
- TNNT1 (troponin T1, slow skeletal type)
- EMID1 (EMI domain containing 1)
- ZNF862 (zinc finger protein 862)
- RPL7L1 (ribosomal protein L7 like 1)
- RNF217 (ring finger protein 217)
- LIAT1 (ligand of ATE1)
- NCOA5 (nuclear receptor coactivator 5)
- NREP (neuronal regeneration related protein)
- SS18L2 (SS18 like 2)
- TTI1 (TELO2 interacting protein 1)
- ZNG1E (Zn regulated GTPase metalloprotein activator 1E)
- KHDRBS3 (KH RNA binding domain containing, signal transduction associated 3)
